Set: Influence Of Hdac4 Reduction On Expression In 9 Wk R6/2 HD Mice GSE38218
Species: Mus musculus
Database: Enrichr library HDSigDB Mouse 2021
Study: GSE38218
Set type: gene signatures collected for Huntington's disease research
Resource: https://www.hdinhd.org/

Genes (659):
Rtf2 Aph1a Ccnd2 Luc7l Cdkl2 Hdac11 Gla Epb41l1 Snx13 Pik3cd Fgfr4 Tmem14c Tuft1 Ell Wdfy3 Cox6a2 Cdk12 Auts2 Rock1 Rbfox3 Cotl1 Pknox1 Klhl21 Ttl Hdac4
Podxl2 Csnk1d Cadm3 Tomm6 Cpeb4 Chpf2 Sel1l Atxn1l Apc Ccr9 Mbp Klc1 Thbs1 Ngdn Nkain1 Usp45 Sema3a Col13a1 Cttn Adgrf4 Cenpb Nbeal1 Tcaf1 Mvk Diaph2
Ak1 Lrrtm2 Specc1l Mcoln1 Fam20b Sccpdh Napa Vash1 Psmd11 Arhgap29 Ptdss2 Nhsl1 Fbxo3 Necab1 Tle1 Tbl1xr1 Otub1 Maf Tmem74b Xtbd1 Cckbr Smg6 Kif1a Fbxo22 Frzb
Dnajc8 Matk Ramp1 Prrc2c Pnkd Lrp6 S100a16 Sephs1 Fgfr1op2 Trim28 Timm17b Prepl Scn2a Nat8l Cep350 Bdp1 Kcnh3 Wdr12 B4galt2 Bok Usp48 Cplx1 Shmt1 Brd1 Coro1b
Stk25 Baz1b Usp1 Zbtb20 Urm1 Anks1b Sult4a1 Gdap1 Insm1 Ctsf St3gal1 Sowaha Bcr Ccdc71 Matn4 Mpl Vamp2 Cavin2 Snrpd3 Rell2 Diras1 Ampd2 Slc29a1 Edem2 Mtf2
Dst Fam91a1 Smc4 Rbm24 Wsb2 Chd2 Plxnc1 Tmem192 Zxdb Brd8 Gpc6 Ctu2 Zkscan8 Sec16b Klhdc9 Tspyl1 Neu2 Mif Pqbp1 Tanc2 Chd6 Bicc1 Mfap3l Rgs7bp Mchr1
Atp6v0a1 Ppp2r1a Txn2 Scand1 Exosc4 Ppp1r16a Sh3kbp1 Serinc3 Emd Ston1 Epdr1 Spef2 Phf6 Zkscan3 Prox1 Braf Arhgap27 Pten Cwc22rt1 Sf3b1 Ap1g1 Zfp64 Cul3 Celf2 Cox7a2l
Rpgr Polr3d Gprin3 Plpp2 Habp4 Eif3a Aamp Rasa1 Pex1 Tbl2 Oaz1 Igf1r Ggnbp2 Atrip Shox2 Pcdh19 Crb3 Psap Pex6 Spats1 Usp34 C1qbp Usp8 Arid4b Gls
Zbtb4 Fam199x Tysnd1 Vangl2 Dtna Stk32c Nell2 Elp3 Gcc2 Eif2s2 Stard8 Wdr53 Tmed1 Pdha1 Ppif Ctnnb1 Nr1d2 Abhd15 Cdk5 Cpe Pkm Rorb Usp22 Dnph1 Cdk2ap2
Smarca2 Ylpm1 Magi2 Abcf1 Mbnl1 Rps16 Tcf25 Ptges2 Nt5dc3 Chchd10 Prpf19 Dimt1 Srm Calb1 Gpcpd1 Pbrm1 Adgrl3 Stk39 Slc35a2 Dnm1 Itga4 Dnajc14 Anp32a Yy1 Miga2
Scaf4 Hpca Eif2b2 Snap23 Agpat1 Psmd13 Abcd2 Trex1 Snrnp48 Ash1l St3gal2 Chchd3 Cdkl3 Nr1d1 Hspa5 Cdc26 Pja1 Lrp1b Chp1 Rps15a Mgst3 Wnt5a Yeats2 G6pc3 Dscam
Glcci1 Cdkn1b Eif4g1 Srpx2 Pde10a Pkmyt1 Tmem238 Stx18 Cntfr Sptlc2 Plk2 Ccne1 Ptprt Eif5b Wdr5b Secisbp2l Smc6 Ppfibp1 Gtpbp1 Slc35b2 Hadh Actl6b Crtac1 Gna15 Bet1l
Prkar1b Ppm1l Pet100 Ascl2 Fzd3 Odf2 Peli1 Rasal2 Fam98c Tmem223 Arhgef4 Clrn3 Slc7a11 Pnisr Pycr2 Prm1 Nrip1 Drg1 Plekha2 Hook3 Hnrnpa3 Samm50 Sqstm1 Fez2 Ap3m2
Dohh Hspa9 Ankzf1 Yif1a Ro60 Tspan9 Zbtb45 Ptdss1 Opa3 Tgfbi Pdk1 Sncb Clstn1 Xiap Prpf4b Capns1 Raly Lipa Scoc Rapgef6 Pgls Baalc Acer2 Golm2 Hey2
Asphd1 Rufy3 Ivd Dhrs7b Rrp1 Nisch Hdhd5 Btbd8 Hint2 Enox1 Ago3 Uqcrc1 Slco2a1 Scamp4 Rpusd1 Dzip3 Clip1 Lias Rph3a Gas7 Enpp5 Mmut Rhov Rnf40 Scamp5
Trim37 Ythdf1 Kat2b Atrx Cyp39a1 Rora Zeb1 Zcchc17 Cers4 Klhdc4 B3galt1 Txnrd3 Slc3a2 Cald1 Nrcam Socs5 Phax Tmod3 Fam187b Nsmf Ing4 Rpusd2 Dusp16 Adgrf5 Mib1
Mier2 Gpatch8 Hccs Trappc6a Atp6v1g2 Rita1 Vps11 Tbl1x Tspan7 Vamp1 Pcdhb20 Dmd Ube2g2 Cntrl Naa16 Arl2 Nup62 Nckipsd Ripor2 Nr2c2 Syde2 Gnl1 Ssx2ip Golga1 Pex16
Ap5s1 Pum1 Arf5 Tmem132d Bckdha Taok1 Tpgs1 Kcnq1ot1 Zdhhc21 Malat1 Hmgb3 Rad9a Eif3b Cmtm5 Ubxn7 Cdh8 Cnot4 Usp40 Glyctk Dap Prpf39 Thoc3 Syt1 Stxbp1 Mrps16
Usf2 Pmpcb Crebbp Nedd4l Wdr5 Hectd1 Sarnp Nceh1 Slc25a38 Pfkp Ikzf2 Nsmce1 Vps72 Slc27a3 Fbxo33 Nlgn1 Pcm1 Dcxr Pgam2 Srrm1 Dctn1 Got2 Syncrip Larp6 Kif1b
Gnat1 Ltn1 Nrarp Mta3 Fgfr3 C3ar1 Ybey Birc6 Adat3 Cnpy3 Lztfl1 Suds3 Cbx5 Pcsk2 Nedd4 Abhd16a Naa35 Cacnb1 Zswim6 Agtpbp1 Hnrnpa2b1 Slc4a3 Otulin Abcf2 Pex11b
Cacng3 Mllt10 Rragd Asphd2 Sirt5 Tra2a Shc2 Wasl Snx6 Fkbp1a Xpr1 Ypel5 Sox11 Timm44 Ralgapa1 Ywhag Gorasp2 Lage3 Zdhhc8 Ncoa7 Casp7 Bptf Ccnh Cpxm2 Gas5
Amigo1 Klf7 Babam2 St3gal3 Ggcx Stx1b Taok3 St3gal5 N4bp1 Vti1b Zmym2 Prkci Nav3 Adgrl2 Fus Mbtd1 Smim10l1 Mideas Oaz2 Rbm39 Parva Ints9 Plk5 C1qtnf4 Klhdc3
Pvr Slc25a19 Nxph2 Shisa5 Itsn2 Phpt1 Arhgef17 Smim7 Prdm11 Gnaq Zc3h15 Bclaf1 Inpp5f Gja1 Pabpn1 Lsm10 Slf1 Ctxn1 Spsb3 Gin1 Eif5a Mydgf Ktn1 Cryl1 Ap2a1
Madd Flrt3 Helz Rbl2 Osbpl9 Rnf187 Katnbl1 Osbpl6 Gabrg3 Tdg Cd2ap Peak1 Aplp1 Spred1 Ank3 Pipox Dad1 Kmt2a Nol9 Ptms Ccdc177 Thyn1 Tnfrsf19 Slc9a7 Med22
Bzw2 Fetub Pml Agfg1 Zup1 Narf Ap2m1 Pcdh17 Plekha5 Alcam Cabin1 Slc20a2 Nup54 Yif1b Spryd4 Mfsd6 Vps41 Lemd1 Plaa Capn7 Ptprf Eif6 Wrap53 Tulp4 Idi2l
Creb1 Dnttip2 Ube3a Cd2bp2 Tmem86b Rac1 Ergic1 Dusp18 Txnl4a Kctd13 Wipf2 Cntd1 Vsx2 Ttll6 Dnajc16 Sfpq Usp7 Pam Cyb5b Prrx1 Trmt1l Anapc5 Hip1r Fgd4 Vma21
Utp15 Mga Ubr1 Ogfod2 Ptk7 Cfl1 Hspa4l Rprml Ubl4a
